14d SS
Rattus norvegicus, Enrichr library TG GATES 2020

Set type: genes differentially expressed in rat or human cells and tissues after a compound
Resource: https://toxico.nibiohn.go.jp/english/

Genes (237):
Cryl1, Dram1, LOC684841, Ly6e, Hao2, Rcan1, Cyp4a1, Ugt2b1, Phlda3, Tspyl4, LOC501038, Cxcr4, Lepr, Coq10a, Ccn2, Cyp26a1, Gsta3, Mbnl3, Hibch, Anxa3, Ms4a6a, Msra, Krt87, Cemip, Loxl2,
Bdh2, Nupr1, Slfn2, Cyfip2, LOC100910973, RT1-CE5, Slc1a2, Rab30, Slc17a1, Idi1, Stambpl1, Fcgr3a, Psmd14, Acmsd, Ap1s2, Pf4, Tm7sf2, Cpped1, Napsa, LOC100912622, Adh4, Lgals9, Adora2b, Tjp1, Fcna,
Vldlr, Fgf1, Pdgfrb, Oaf, Ddhd2, Dio1, Slc16a10, App, Ptgis, Pter, Ppp1r3b, Tle3, Plscr1, Mapre2, Zfp90, Tspo, Fmo5, Exph5, Aldh1a1, Ltn1, Nqo1, Sult2b1, Mid1ip1, Slc27a5, Reep6,
Dipk2a, Fcer1g, Cyp1a2, Tmem164, Por, Glyatl2, Sebox, Apbb3, Ccnd1, Bhlhe40, Decr1, Ifitm3, Fasn, Cabcoco1, Acaca, Ly86, Xpnpep2, Csrp1, St6galnac4, Gramd2b, RT1-S3, Abcb10, Gpnmb, Scd, Slc22a8,
Adh7, Ucp2, Pla2g4a, Ctss, LOC100366216, Arpp19, Oas1a, Htatip2, Pnisr, Gpam, Styxl1, Lilra5, Dock11, Ctps2, Gsr, Slfn3, St8sia1, Aldh1a7, Ddc, Pls3, Zwint, Rhob, Crybg2, Paqr9, Mettl15,
Ppp1r14a, Adipor2, Cd38, Acsl3, Tm6sf1, Albfm1, Aif1, Cd68, Irx1, Ttpal, Cbr4, Anxa7, Ccl6, Casp12, Slc8a1, H2al2l, Aspa, Chmp4c, Cyp2a1, Ecpas, Fer1l5, Osbpl3, Aig1, Sbspon, Akr7a3,
Ehhadh, Ano7, Pelo, Sult2a6, Mcm10, Mrps33, Bcl6b, Actn1, Gck, Apoa4, Fgl2, Slc17a3, Adgrg2, LOC102554796, Ca2, Paqr7, Cybb, Abcc3, Zdhhc2, Cyp1a1, Pklr, Cyp2u1, G0s2, Me1, Bcl3,
Abcg5, Fmo1, Lox, Apol7a, Plekhb1, Tstd3, Prune2, Lgals3bp, Efna5, Clec4a2, Coro1a, H1f0, Bcl6, Abcc2, Kxd1, Igll2, Gbp2, Ppm1l, Nrtn, Lgsn, Acyp2, Stau2, Ubash3a, Spin2b, Isyna1,
Cltb, Ugt2b34l1, ALDR5, Mgst2, Cib2, Gnat3, Acsf2, Tkfc, Ephx1, Epcam, Il33, Crym, Gpx2, Fxyd2, Lrp3, Slco1a4, Wipi1, Thumpd1, Cd163, RT1-N3, Igfbp1, Cd5l, Ppm1k, Irf7, Gls,
Acp5, Skil, Tnfsf13, Tsc22d1, Chd1l, Sdf2l1, Extl1, Rgs5, Itgal, Tmem64, Ugt2a1, Apol9a
